Organism: Homo sapiens
Source: Harmonizome dataset Carcinogenome Chemical Perturbation Carcinogenicity Signatures
Set type: small molecule perturbation
Association: gene-small molecule perturbation associations by differential expression of gene following small molecule perturbation
Measurement: gene expression by L1000 assay

Increased expression (64):
- PNKP (polynucleotide kinase 3'-phosphatase)
- ADGRE5 (adhesion G protein-coupled receptor E5)
- RPP38 (ribonuclease P/MRP subunit p38)
- HERC6 (HECT and RLD domain containing E3 ubiquitin protein ligase family member 6)
- MAP7 (microtubule associated protein 7)
- EPN2 (epsin 2)
- KLHL21 (kelch like family member 21)
- CDPF1 (cysteine rich DPF motif domain containing 1)
- STIMATE (STIM activating enhancer)
- ALAS1 (5'-aminolevulinate synthase 1)
- LCN2 (lipocalin 2)
- SRC (SRC proto-oncogene, non-receptor tyrosine kinase)
- LOC122526780 (uncharacterized LOC122526780)
- LAGE3 (L antigen family member 3)
- TIAM1 (TIAM Rac1 associated GEF 1)
- NUDT9 (nudix hydrolase 9)
- MSRA (methionine sulfoxide reductase A)
- RRS1 (regulator of ribosome synthesis 1)
- HLA-DMA (major histocompatibility complex, class II, DM alpha)
- MYLK (myosin light chain kinase)
- GPER1 (G protein-coupled estrogen receptor 1)
- NOSIP (nitric oxide synthase interacting protein)
- UBQLN2 (ubiquilin 2)
- NOTCH1 (notch receptor 1)
- MLLT11 (MLLT11 transcription factor 7 cofactor)
- ADRB2 (adrenoceptor beta 2)
- P4HTM (prolyl 4-hydroxylase, transmembrane)
- FZD7 (frizzled class receptor 7)
- STAP2 (signal transducing adaptor family member 2)
- PPARG (peroxisome proliferator activated receptor gamma)
- STK10 (serine/threonine kinase 10)
- MSL2 (MSL complex subunit 2)
- CCL2 (C-C motif chemokine ligand 2)
- SATB1 (SATB homeobox 1)
- CARMIL1 (capping protein regulator and myosin 1 linker 1)
- DYNLT3 (dynein light chain Tctex-type 3)
- CHEK2 (checkpoint kinase 2)
- SMARCA2 (SWI/SNF related BAF chromatin remodeling complex subunit ATPase 2)
- ABHD4 (abhydrolase domain containing 4, N-acyl phospholipase B)
- DCUN1D4 (defective in cullin neddylation 1 domain containing 4)
- IFI35 (interferon induced protein 35)
- NR1H2 (nuclear receptor subfamily 1 group H member 2)
- CLDN7 (claudin 7)
- TXNRD1 (thioredoxin reductase 1)
- OASL (2'-5'-oligoadenylate synthetase like)
- DIPK1A (divergent protein kinase domain 1A)
- BACE2 (beta-secretase 2)
- AGL (amylo-alpha-1,6-glucosidase and 4-alpha-glucanotransferase)
- CGRRF1 (cell growth regulator with ring finger domain 1)
- DHRS3 (dehydrogenase/reductase 3)
- DHRS7B (dehydrogenase/reductase 7B)
- EVL (Enah/Vasp-like)
- IKBKE (inhibitor of nuclear factor kappa B kinase subunit epsilon)
- IFI27 (interferon alpha inducible protein 27)
- RSAD2 (radical S-adenosyl methionine domain containing 2)
- HERC5 (HECT and RLD domain containing E3 ubiquitin protein ligase 5)
- IFI6 (interferon alpha inducible protein 6)
- CDKN2AIP (CDKN2A interacting protein)
- TCIRG1 (T cell immune regulator 1, ATPase H+ transporting V0 subunit a3)
- HMOX1 (heme oxygenase 1)
- TSPAN1 (tetraspanin 1)
- JADE2 (jade family PHD finger 2)
- MCOLN1 (mucolipin TRP cation channel 1)
- MMP9 (matrix metallopeptidase 9)

Decreased expression (68):
MRPS2, THAP11, NUP85, PLK1, TARBP1, CHMP4B, IARS2, CCDC86, KDM3A, ITGB1BP1, MRPS7, ISOC1, HSD17B11, TRIB3, LDHD, DNM1L, GGA3, ZMIZ1, MRPL58, PPP2R3C, PEG10, ADI1, SLC7A5, ITFG1, TLR4,
TLCD3A, LYPLA1, OXA1L, TIMM9, SAP30BP, INHBB, WASHC4, PCNA, CDC25B, LLGL2, DCK, PAEP, FGA, HMGCS1, UTP18, ATP5PD, HRAS, CENPT, GNAS, KCTD2, UCKL1, CACNA2D3, NAT9, NME2, PECR,
RRP12, S100A4, PGLS, RAB5C, IGFBP1, RPAP1, USB1, UBE2O, NPLOC4, MAP1S, METTL9, ZNF345, IL37, EXT1, RNF40, FGB, JAK1, MMD

Gene set: CRCGN014_HEPG2_24H:O05
beta-carotene 20.2 um perturbation at 24 h in HEPG2 (Carcinogenome)
